K562 GIVINOSTAT 10NM 24H
Homo sapiens, Enrichr library Sciplex Drug Perturbation Signatures 2025

Set type: genes differentially expressed after treatment with a drug or compound
Resource: https://jaspar.elixir.no/

Up-regulated or higher (499):
AKAP12, ARID4B, CAVIN1, TMEM41A, TTLL7, RORA, CHSY1, SPIDR, SND1, SLC22A5, NOP14, FAM178B, STK38, BSG, ZNF609, COMMD1, CALN1, CNTN5, HBE1, GNA12, PRELID2, ARL8B, TNFAIP8, AFF4, RTN4,
GABBR1, DMD, UBA52, MYCBP2, NFE2L2, TBC1D2, TJP1, USP9X, BCOR, DOP1B, HELZ, PTK7, DST, ATP1A4, TASP1, COASY, SPG11, FSCN1, IQSEC1, LRP12, SLC30A9, OCIAD1, USP22, HSP90B1, PKM,
LAMP2, SPATS2, NALF1, MYO1D, CAP1, LYZ, CARD11, RIPOR3, TOP6BL, EPB41, TMEM161B, RPTOR, ITGAV, TSPAN5, MTF2, LRRFIP1, MAP3K5, NUCB1, SLC25A12, CPEB4, CFLAR, STK11, CEP170, RUVBL2, TMEM135,
CSNK1G3, TNFRSF1B, EIF2B3, ATG4B, GATAD1, LRP10, TMEM209, RYR1, PARD6B, DPY30, ACVR1, IGF2BP2, NR6A1, NCAM2, RAB1A, NDRG3, TBPL1, ZNF627, PKP4, EIF4G3, RUNX1, RALGAPB, RGS20, PIK3C3, MAN1A1,
RB1, FGF13, RAB31, CCDC91, TBC1D22B, TP53BP1, SLC25A37, ZFPM1, DGLUCY, CD2AP, RPL37A, RACK1, CUX1, CHD9, KDM4C, SULF2, DFFA, BRD8, UBE2R2, DYNC1LI2, ZFAND3, CCDC6, CELF1, SWI5, SIPA1L3,
CHFR, PIEZO1, DCAF7, CLTC, ALDH1A2, ERRFI1, GNPDA1, PRPF8, TLN2, LOC112694756, MED12, NDUFV3, PAPSS1, KIDINS220, MEF2A, MAPKAPK2, HM13, KDM5B, ANKRD10, ARID5B, KNTC1, CREB3L2, SYCP2L, ADGRV1, LTBP1,
ADAMTS14, MFGE8, HDDC2, PPP4R1, ZMIZ1, FBXW7, RAD51B, LIMS1, ZFYVE28, RERG, ANXA11, IGF1R, PHLPP1, KRT18, AP2M1, ACTR3, DNM1, ALG8, LMBR1, RPL3, HERC4, NUFIP2, AMMECR1, EPHB6, NME7,
PPIB, GPC5, KCTD20, OSBPL8, COL1A1, CRY1, NEDD4L, UBR5, MESD, POLA2, SLC35B4, PIK3R1, MAP3K2, STXBP4, KIF1B, NIPAL3, ABCB9, IL23R, BMP2K, HBG1, ECI2, PPM1E, SNX4, AIG1, ARFGEF2,
RAB11FIP3, PIK3CB, PEAK1, VWDE, RPS10, ENOSF1, TYW1B, ARHGAP21, RAD18, PDE4C, RAB10, IQGAP2, HIP1, UBE2E2, SLCO2B1, PLD3, RCOR3, VEZT, CSTPP1, RNF138, SASH1, GP6, FRYL, CFH, CERS4,
RPL32, CAMKMT, FOXP1, BRIP1, HAT1, AHI1, MFSD12, ELOA, DIAPH1, CUL5, NCOA3, MICU1, IRF3, PPIP5K2, PPP3CA, KANSL1, ST6GAL1, GRIK1, MAP3K7, EIF3A, LAPTM4B, MAP1B, IP6K1, TPK1, ACER3,
FYB1, RBM33, CALU, SELENOI, IGFBP4, MAPKAPK3, DNAJC6, RELN, CASS4, GATA3, CSGALNACT2, MACO1, NF1, TOGARAM1, NCALD, CTCFL, EPN2, ATG2A, ASAP2, NAV1, SESN3, ASAP1, CPPED1, GTF2IRD1, DPY19L1,
PLEC, RPL37, HBA1, SLC10A7, PTPRF, RASAL2, MBD5, CDV3, CPED1, TTC3, EHBP1, FAM135A, ATP9B, TNK2, DNAJC1, PRRC2C, TBC1D32, YWHAZ, PRR16, TRAPPC9, INPP4A, GNGT1, MYO3B, MEF2C, LMTK2,
PHF21A, ARHGAP25, GALNT10, RPLP0, TMEM164, AOPEP, ITGA2B, RBM26, NHP2, POLK, BRK1, ZNF451, ESR2, DPEP2, BACH2, GMDS, CLIP2, OXNAD1, GABRG3, ZEB2, FANCI, BCAS3, MARCHF3, SOS1, VEGFB,
PRKACB, NOSTRIN, TMEM120B, DHRS3, RREB1, MARK2, STXBP5, DLG1, SMYD3, AP1G1, ARHGAP6, SLC39A11, KLHL13, KATNBL1, CFAP161, CLTCL1, COPA, ABCA8, RBFOX2, WNT5B, ACSL4, TRAP1, RPL10A, RPS11, MCM3,
PRDM2, CHD7, CDH12, PUM1, ARHGEF6, PPP1R16B, PPP1R12B, PGPEP1, LRBA, CNKSR3, NAE1, SF1, FBH1, DENND4A, UBE3D, KCNC3, PRKCB, POLA1, KLHL29, SAMD4A, IKBIP, SSH2, CHCHD3, BRWD1, RAB8B,
UVRAG, PPARGC1B, MCU, PRKCA, TCAF1, NPRL3, PIAS1, RAI14, MED15, RHCE, ZNF260, DTL, RPL13A, GLO1, ESCO1, EXOC2, FRRS1, EVL, FLT1, ADGRB3, CTDSPL, STRBP, EPC1, RPS6KC1, NRXN2,
ETFB, RRAS2, TEX10, DOCK2, KRT8, CMC2, DYM, YIPF4, CAPN2, C1RL, PNPT1, YES1, ADH5, KSR1, FTL, MRPL13, MACC1, BCL2L1, TACC1, BLVRB, ZBTB11, SCAND3, EEF1A2, AGAP3, UBXN4,
NFATC2IP, CMBL, ASCC1, FBXW11, TOP1, LRRC4B, RERE, TBL1X, RPL8, ARCN1, EEF2K, NBAS, VPS13C, ELL2, BICD1, HACE1, SFTPA2, TMEM38B, GLUL, STAU1, ELF2, PARD3B, CERS6, ANK3, ACBD3,
TENM1, CDC37, PTPN18, SLC33A1, PICALM, CYB561A3, SCG3, CYRIB, PDIA6, SLC2A13, ZDHHC14, SPTBN4, PTBP3, MARK3, BAHD1, RFX1, AFDN, RAD9A, SNX9, PARD3, HLA-E, CDK6, FAM184A, LEF1, RALA,
HNRNPU, PRKN, RPL4, SRPK2, AMOTL1, SIK3, FLNA, TWSG1, CLSTN1, ANKIB1, LYL1, UBE2K, ZMYM2, USP15, DSCAM, SAMHD1, MACROH2A1, ELAPOR2, GMPR, APBB2, SIMC1, FOXK1, TMSB10, ZNF346

Down-regulated or lower (499):
FUBP1, SUCLG2, CMSS1, UBA2, STRN3, MLXIP, IGF2BP1, ZYG11A, GON4L, HSPA9, THSD4, BPTF, FLNB, ATAD2, PHACTR4, WDR45, FKBP5, WDR43, WDFY2, SLC25A21, ZMYND8, HECTD4, RHOT1, RBM39, SMG1,
FNDC3B, EGLN3, ANP32B, METTL15, LSM14A, KIF14, MBOAT7, KIF24, ENO1, ATXN10, ZNF846, MACF1, SFPQ, SH3D19, RSBN1L, GLG1, PRKAR2B, UBE2L3, PAFAH1B1, MBNL1, MBNL2, UBTF, DNAJC5, SMIM44, CHEK1,
DNAJC2, SUGP2, PABPC1, MAP2K5, NDUFS5, NRDC, AKIRIN1, SLC20A2, SMC3, XKR3, R3HDM2, MAU2, ABCC4, TTC17, PEX14, RBM6, CORO1B, RTN3, SRRM2, GGA2, SCD, CEP350, PRMT3, TPX2, HIC2,
E2F3, ACSS2, KDM5A, TCF12, DNAJC11, BAZ1B, DIP2B, MAPK6, LYN, USP32, NR3C1, TRIM4, SRSF4, CAB39, REV3L, NPM1, TFDP2, CCNI, ZNF721, LARS2, CDK13, SCMH1, XPO1, FXR1, WWP2,
OGDH, GLYR1, SEH1L, ARHGAP12, JARID2, ESYT2, GGNBP2, TAOK3, ANKRD11, NIBAN1, TNRC18, TOP2A, PRRC2B, NDC80, GSR, KMT5B, TIAM2, TNFRSF10A, SOD1, WRN, PTK2, EIF2AK2, BZW2, BTF3L4, RNF149,
SUMF1, ATF7IP2, KDM4B, FAM13A, PTPRA, PPP1R9B, ZFAND6, HERC1, MKI67, LARP1, SCARB1, NUP210, GFPT1, IMMP2L, CEP85L, MCM9, CCND3, SNRNP200, XRCC2, LMNB1, ACAP2, NOL9, NPLOC4, VRK2, HSP90AA1,
ITFG1, AKAP9, CHD4, HNRNPA2B1, PPP2R5C, PHF3, CARNMT1, CCDC88A, SRBD1, MTRFR, VHL, DDX56, PCDHB16, PSMD5, AGFG1, ZNF611, ATF7IP, GTF2I, DYNC2I1, MINDY2, STAT5B, XPO5, LSG1, NDC1, RBMX,
TCF25, RSF1, ATP5F1B, MAP4, ZFPM2, SIPA1L1, PIGL, H4C8, MRRF, ALG13, ARGLU1, CMTM4, RABL6, EDARADD, SETD2, ZNF148, SMURF1, ZBTB38, CENPF, SMARCC1, CYBRD1, XRCC6, GANAB, EYA3, SCN9A,
POLH, SCLT1, LDLR, PHKB, ATF5, U2SURP, RPS3, FBXO42, MRPS27, ATAD2B, DARS1, SLC6A6, UBE2E1, SNTB2, EPC2, CEP192, PRP4K, KPNB1, BTBD1, IGF2BP3, HSPA5, OSBPL3, RAPGEF1, PPP6R2, NFE2L1,
CDC5L, CCT6A, FNBP1, RCOR1, MGAT5, TANK, BCR, RNF216, CENPE, PLCD1, UXT, ANLN, URB1, DHDDS, NHLRC2, SPTLC1, MYDGF, SEC31A, SESN1, ARID1B, MUSK, ZZZ3, RANBP10, SLA2, KCTD11,
LARS1, MFN2, CNTNAP2, CLIC1, RESF1, RAB27A, RANBP9, EFTUD2, NKTR, KIF2A, FBXO28, TMEM87A, VPS45, ITGA5, LARP1B, EMP3, TUBB, IMMT, CDYL, TET1, AGO1, KHDRBS1, MTMR3, RAB3GAP1, SLC38A1,
ASH1L, PDE8A, SORCS1, FANCC, TBC1D5, NCOA2, ABCA7, SOAT2, HNRNPL, HNRNPR, VMP1, GPHRA, PUM2, FER, USP42, NSD1, FAM193A, RNF213, DENND5A, RAB21, SLC25A2, SREBF2, NUCKS1, SLC7A11, RPL18,
ROCK2, XPO7, GLE1, PUS7, PDE3B, HNRNPD, LIN28B, MIB1, NUP160, CCNY, SORBS1, POFUT4, DSG2, DDI2, ANTXR2, RAB22A, ZNRF3, P4HA1, ARB2A, UQCRC2, MAPK1, FBXL13, SLC25A1, ERP44, STAT5A,
ARHGAP17, HEATR1, MSI2, GNB1, HYCC2, AGAP1, PCBP2, RSRP1, LARP4B, NUP43, KLHDC10, PDS5A, ZNF106, NIPA1, SUPT3H, TCAIM, NSMCE2, SEPTIN9, METTL8, ST3GAL3, MYO18B, ACACA, EIF3B, CCDC12, ZC3HAV1,
BAZ1A, KMT2A, SAMSN1, CCNL2, ANGPT1, CLIP1, RPS9, DHX9, SLC3A2, RFC2, PTPN7, SEC16A, CLIC4, PPP6R3, GSE1, NUP214, FAF1, LUZP1, ACTN4, TBL1XR1, NETO2, ANKRD13C, NASP, ZNF83, VEPH1,
ARID2, SF3B1, ILRUN, MTHFD1L, EIF4G1, RABEPK, MKLN1, SF3A3, GOSR1, MTCL2, FOXK2, QSER1, FAM13B, CKAP5, KIAA1958, ARIH1, PMEPA1, TFPI, CDC25C, AHCTF1, ST3GAL2, LRRC8B, GBE1, ANP32A, ARID1A,
GPR137, RPN2, PKN2, PTPN2, COMT, ECPAS, VPS72, GART, XPC, PCNT, ZNF326, NCOA1, MARF1, POM121C, SPTBN1, ANAPC5, ZBTB20, SMAD3, ZCCHC7, ARF1, PRNP, ZSCAN5A, SSBP3, TFR2, MARCHF6,
PPP2R2A, PNISR, PLCB1, EIF4G2, PBRM1, SKA2, PITPNB, HSDL2, ASPM, ZNF518A, SOS2, PHF19, GNAS, FNDC3A, CLASP2, IQGAP1, MPZL1, MPHOSPH9, ITM2C, ZRANB3, MLLT10, CDC42, ELOF1, P2RX1, ARL15,
ZBTB44, RC3H1, PAIP2, CLASP1, PPIL2, ATAD5, TAF1, EPS15, DAND5, TRAPPC8, QKI, GNAQ, TCF7L2, SMCHD1, FNBP4, SLTM, LTAP1, USP6NL, PAN3, FASTKD1, ESRRB, SETD5, PLCL1, FDFT1, LCOR,
NFIA, ABL1, CLNS1A, SPRED2, DESI2, FDPS, AFF1, DOCK8, ZNF621, FAM168B, FANCD2, RNF169, EEA1, MED13L, GCLM, NVL, NOP58, LIN9, WDR44, AAK1, KIF13A, STAG2, HIVEP1, SUZ12
